Set: Fusidic acid_LOX-IMVI
Species: Homo sapiens
Database: Harmonizome dataset Tahoe Therapeutics Tahoe 100M Perturbation Atlas
Description: Fusidic acid perturbation in LOX-IMVI cell line (Tahoe Therapeutics)
Set type: drug perturbation
Association: gene-drug perturbation associations by differential expression of gene following drug perturbation
Measurement: gene expression by RNA-seq

Increased expression (100):
NALF1, ASPH, HNRNPA2B1, NEDD4L, FNDC3B, CD44, VCL, GBE1, NAV1, DDAH1, PPFIBP1, HMGA2, MSN, HIVEP2, GPC6, SLC38A2, HSP90AA1, MAP4K4, MYH9, TXNIP, MCL1, ALCAM, BCAR3, PLOD2, PDE4D,
TPM3, POTEF, TRIO, PPP3CA, SIPA1L1, UAP1, PKM, IMMP2L, PITPNC1, PCBP2, ANKRD28, TFPI, DOCK5, SAMD4A, TOP2A, YWHAZ, PHLDA1, FRMD6, ERBIN, CALD1, DST, KPNA4, AKAP13, ANO6, CTNNA1,
OGT, ZSWIM6, ENO1, LPP, DCBLD2, KLF12, DNMBP, CENPF, ETS1, CCNL1, DPYD, MBNL1, MAP1B, KLF7, SPATS2, BDNF, TRIP12, NT5E, SMAD3, SFPQ, ASAP1, ATXN1, MAML2, NCOR2, CRIM1,
SASH1, LINGO2, PRELID2, EIF2AK2, MACF1, ACTN1, ITGA6, ADAM19, SMYD3, NFAT5, CDK6, CCN2, EEF1A1, APLP2, MPRIP, PTBP3, OSMR, SLC4A7, CMIP, KDM4C, EXOC4, TSC22D1, RIGI, TRA2B, PFN1

Decreased expression (100):
GAPDH VIM DTNA AKAP12 LSAMP KDM3A CXCL8 HSPA5 TPT1 TMSB10 ACTG1 PHACTR1 ADAMTS6 HSP90B1 LOC112694756 ANXA2 PTMA EIF1 EPB41L2 RPLP1 PGK1 RPS6 RPL12 WDR45B RAD21
APP RPL13A MCTP1 RLF ERO1A AHNAK C2CD2 GNAS WDR43 SLC8A1 NAMPT QKI SEPTIN7 RPL19 CAVIN1 MARCHF6 RPL38 RAB1A CALM1 PTK2 TAF1D BRWD1 NAP1L1 EIF3E RPL6
PPFIA1 CSTB RPL34 RPS8 RPL23 CMSS1 YBX3 NPM1 RPL11 USP3 RAB3GAP1 UBR5 CTSB WSB1 LMAN1 GADD45A RPL35A PSMD14 RPL8 MXI1 PRKG1 RPL32 MAPKAP1 TSC22D2 ENKUR
CDH13 ERRFI1 MMP12 RPL7 H1-0 RPS24 RSL1D1 FGFR1 NACA MSANTD3 ESM1 SSR3 RACK1 RPL36A HDAC3 MAP4K5 PUM2 RPL37 SPAG9 RABGEF1 NOP58 PPP1CC TEX10 NTM BTG1
